Gene set: digitoxigenin-1339
Species: Homo sapiens
Database: Harmonizome dataset CMAP Signatures of Differentially Expressed Genes for Small Molecules
Set type: small molecule perturbation
Association: gene-small molecule associations by differential expression of gene following small molecule perturbation
Measurement: gene expression by microarray

Increased expression (100):
- CCNT1 (cyclin T1)
- TIPARP (TCDD inducible poly(ADP-ribose) polymerase)
- PDE4B (phosphodiesterase 4B)
- CLK4 (CDC like kinase 4)
- CXCL2 (C-X-C motif chemokine ligand 2)
- ATP1B1 (ATPase Na+/K+ transporting subunit beta 1)
- PTX3 (pentraxin 3)
- BIRC3 (baculoviral IAP repeat containing 3)
- CCL20 (C-C motif chemokine ligand 20)
- ZNF143 (zinc finger protein 143)
- NSD3 (nuclear receptor binding SET domain protein 3)
- SIK3 (SIK family kinase 3)
- CXCL3 (C-X-C motif chemokine ligand 3)
- KLHL24 (kelch like family member 24)
- SAT1 (spermidine/spermine N1-acetyltransferase 1)
- FOS (Fos proto-oncogene, AP-1 transcription factor subunit)
- TRIM38 (tripartite motif containing 38)
- SMC4 (structural maintenance of chromosomes 4)
- CNOT4 (CCR4-NOT transcription complex subunit 4)
- CD83 (CD83 molecule)
- SEC24A (SEC24 homolog A, COPII component)
- HBEGF (heparin binding EGF like growth factor)
- VCPIP1 (valosin containing protein interacting protein 1)
- GCH1 (GTP cyclohydrolase 1)
- NFKB2 (nuclear factor kappa B subunit 2)
- NUMA1 (nuclear mitotic apparatus protein 1)
- PHACTR1 (phosphatase and actin regulator 1)
- OLR1 (oxidized low density lipoprotein receptor 1)
- ZFAND6 (zinc finger AN1-type containing 6)
- NFYA (nuclear transcription factor Y subunit alpha)
- RPA4 (replication protein A4)
- IL6ST (interleukin 6 cytokine family signal transducer)
- NFKBIA (NFKB inhibitor alpha)
- CREM (cAMP responsive element modulator)
- REL (REL proto-oncogene, NF-kB subunit)
- PER1 (period circadian regulator 1)
- NR4A3 (nuclear receptor subfamily 4 group A member 3)
- MAFF (MAF bZIP transcription factor F)
- CCL4 (C-C motif chemokine ligand 4)
- SFPQ (splicing factor proline and glutamine rich)
- PSPC1 (paraspeckle component 1)
- NUP58 (nucleoporin 58)
- H4C3 (H4 clustered histone 3)
- PNISR (PNN interacting serine and arginine rich protein)
- SOD2 (superoxide dismutase 2)
- SPTAN1 (spectrin alpha, non-erythrocytic 1)
- TXNIP (thioredoxin interacting protein)
- EFNB2 (ephrin B2)
- AREG (amphiregulin)
- RABGAP1L (RAB GTPase activating protein 1 like)
- NR4A2 (nuclear receptor subfamily 4 group A member 2)
- ZNF335 (zinc finger protein 335)
- FLCN (folliculin)
- PTGS2 (prostaglandin-endoperoxide synthase 2)
- NFKBIE (NFKB inhibitor epsilon)
- THAP3 (THAP domain containing 3)
- NR4A1 (nuclear receptor subfamily 4 group A member 1)
- TUFT1 (tuftelin 1)
- EPHA4 (EPH receptor A4)
- TM2D1 (TM2 domain containing 1)
- AGPAT4 (1-acylglycerol-3-phosphate O-acyltransferase 4)
- TWF1 (twinfilin actin binding protein 1)
- UBAP1 (ubiquitin associated protein 1)
- RSRC2 (arginine and serine rich coiled-coil 2)
- RND1 (Rho family GTPase 1)
- FOSB (FosB proto-oncogene, AP-1 transcription factor subunit)
- ABAT (4-aminobutyrate aminotransferase)
- CLK1 (CDC like kinase 1)
- TNFAIP6 (TNF alpha induced protein 6)
- RBM5 (RNA binding motif protein 5)
- ZBTB11 (zinc finger and BTB domain containing 11)
- LDLR (low density lipoprotein receptor)
- TNFAIP3 (TNF alpha induced protein 3)
- SCG5 (secretogranin V)
- KAT6A (lysine acetyltransferase 6A)
- MED1 (mediator complex subunit 1)
- EGR1 (early growth response 1)
- ALDH8A1 (aldehyde dehydrogenase 8 family member A1)
- N4BP2L2 (NEDD4 binding protein 2 like 2)
- THBS1 (thrombospondin 1)
- SKIL (SKI like proto-oncogene)
- RELB (RELB proto-oncogene, NF-kB subunit)
- CASP4 (caspase 4)
- IL1B (interleukin 1 beta)
- AKAP8L (A-kinase anchoring protein 8 like)
- GABPB1 (GA binding protein transcription factor subunit beta 1)
- GEM (GTP binding protein overexpressed in skeletal muscle)
- PPP1R15A (protein phosphatase 1 regulatory subunit 15A)
- KPNA4 (karyopherin subunit alpha 4)
- ARK2N (arkadia (RNF111) N-terminal like PKA signaling regulator 2N)
- NGLY1 (N-glycanase 1)
- SPRY4 (sprouty RTK signaling antagonist 4)
- WASL (WASP like actin nucleation promoting factor)
- ATF7IP (activating transcription factor 7 interacting protein)
- AQP9 (aquaporin 9)
- KDM6B (lysine demethylase 6B)
- CLEC4A (C-type lectin domain family 4 member A)
- TOB2 (transducer of ERBB2, 2)
- MKI67 (marker of proliferation Ki-67)
- MARCKS (myristoylated alanine rich protein kinase C substrate)

Decreased expression (100):
ADAT1, AKIP1, ARMCX5, C17orf75, CALHM2, CCL2, CCNA1, CCNE2, CDKN2C, CEBPA, CHAC1, COG2, CX3CR1, DET1, DKK2, EFL1, EIF2B3, EMC2, FLI1, FPGT, GEMIN4, GEMIN6, GFI1, GTF2E1, HDHD5,
HPS6, JRKL, KBTBD11, KLF11, LRRC8D, MAT2A, MGAT1, MKKS, MNS1, MRPL15, MRPL17, MRPL58, MRPS31, MSL1, MSRB1, MYC, NAGK, NDST2, NEAT1, NELFE, NETO2, NFE2, NMI, NUDT6, OIP5,
ORAI3, OXSM, PAAF1, PAGR1, PALB2, PDCD5, PEX11B, PLEKHA2, PLEKHO1, POGK, POLR1E, POP1, PRDM13, PRIM1, PRKX, PRR3, PSMG1, RCL1, RDH14, RGS13, RIOX1, RIOX2, RMND1, RPP40, RRS1,
SETMAR, SMARCAL1, SPC25, SPDL1, SRSF8, STARD7, TEFM, TFB1M, TMEM186, TRIB3, TRIM5, TST, UBL4A, UFSP2, VIPAS39, WDR3, XPA, ZNF23, ZNF248, ZNF302, ZNF33B, ZNF7, ZNF85, ZW10, ZXDC
